Gene set: Rucaparib
Species: Homo sapiens
Database: Enrichr library LINCS L1000 Chem Pert Consensus Sigs
Set type: genes differentially expressed after treatment with a drug or compound
Resource: https://maayanlab.cloud/sigcom-lincs/#/Download

Up-regulated or higher (245):
ABCE1, ABCF2, ACACA, ACAT2, ACBD3, ADO, AEN, AIMP1, AK4, AKAP8, AKR7A3, ALDH18A1, ALDOA, ALG8, ANKRD10, AREG, ARHGAP29, ARNT2, ASCC3, ATR, BHLHE40, BHLHE41, BOP1, BTG3, BYSL,
CA9, CAD, CAVIN1, CCDC86, CCL2, CCND1, CCNE2, CCT8, CD40, CDKN1A, CHERP, CLUH, COASY, COL5A1, COLEC12, CPE, CSE1L, CST6, CTPS1, CXCL10, CXCL11, CXCL14, CXCL9, DCBLD2, DDB2,
DDX19A, DDX21, DDX56, DEGS1, DHCR24, DHCR7, DHRS11, DKC1, DNAAF5, DNAJA3, DNTTIP2, DPH2, DPYSL3, DUSP7, DVL1, EFNB2, EGR2, EIF2S1, EIF6, ELOVL6, ENTR1, ERAP2, EREG, EXOSC4, FADS2,
FAM216A, FARP1, FARSA, FAS, FASN, FDPS, FEN1, FJX1, FKBP10, FLRT3, FOSL1, GBP1, GCN1, GEMIN4, GLS, GNL2, GNL3, GPX1, GREM1, GRPEL1, GSTM3, GTPBP4, GUCY1A1, HMGA2, HMGCS1,
HMGCS2, HSPA4, IARS2, ICAM3, IFRD2, INSIG1, IRAK1, ITGA3, JPT2, KCTD12, L1CAM, LCMT2, LDLR, LMNA, LONP1, LOXL1, LRRC15, LRRC47, LRRC59, LYPD1, MAK16, MARCKS, MECOM, MEIS1, MICAL2,
MIEF1, MLEC, MRPL17, MRPL3, MRPS2, MRTO4, MSMO1, MUC16, MXRA5, NAA15, NACC2, NAT10, NBL1, NDUFS8, NFATC3, NME1, NOAZFP, NOC2L, NOC3L, NOL6, NOLC1, NOP16, NOP56, NRP1, NUP62,
NXT1, P4HTM, PAAF1, PAEP, PAK1IP1, PBX3, PDCD11, PDZK1, PEA15, PEG10, PER3, PFKL, PFKP, PIDD1, PIK3R4, PIP4K2B, PLAT, PLXNB2, PMPCA, POGLUT2, POLR1C, POLR2L, PPIF, PPP1R7, PPRC1,
PRKDC, PRPF4, PSMD6, PSTPIP2, PTRH2, PUM3, PUS1, PUS7, PWP2, REG1A, RIC8A, RNF128, RNPS1, RPS4Y1, RRP12, RRP8, RRS1, RUVBL1, SACS, SCD, SCG2, SDC4, SESN1, SLC12A8, SLC19A1,
SLC20A1, SLC25A32, SLC43A3, SLC4A4, SLC6A8, SMARCA4, SOX9, SPARC, SPON1, SPRY2, SQLE, SRM, SST, TBX3, TFPI2, TFRC, THBS1, THY1, TIMM13, TIMM17A, TIPARP, TM4SF1, TMEM97, TNFRSF10B, TNS3,
TRIAP1, TSLIG3A, TTC3, TTC4, TTLL12, TUBG1, UBE2G2, UBE3B, UTP14A, UTP3, WDR3, WDR45B, WDR46, WLS, WT1, YRDC, YTHDF1, ZBED2, ZMAT3, ZNF512B

Down-regulated or lower (246):
CSTA, GABRP, KRT14, ANXA1, CD3D, MMP9, DLGAP5, S100A9, AKR1C2, DHRS3, KCNS3, ALDH3A1, TRIB3, CENPE, NFIL3, LGALS3, ABHD4, CXCL5, TRIM2, COX7A1, WIF1, GABPB1, UCHL1, IGFBP2, FGF13,
OFD1, EFHD1, S100A8, PBXIP1, TNFSF10, GULP1, ASNS, YPEL5, SLPI, GTPBP8, STMN1, FOXO4, SOX10, EFEMP1, MS4A3, TFPI, COCH, EFNA1, CEACAM6, PRF1, XCL1, CFD, PTCH1, HMGB2, ZNF277,
PROM1, ACTG2, KLHL24, SERPINB3, IMPA2, RHOB, ADM, RUBCNL, GABARAPL1, IFRD1, CLU, TBL1X, CEACAM5, ATP9A, HBP1, CDK19, CREG1, MT1HL1, PTGDS, ELF5, ITM2C, PLK1, IRS2, CD14, HMMR,
HSPA1A, CRYAB, CYP4F3, TMSB15A, BTG1, PCOLCE2, UBE2B, GPX2, HDAC5, FAXDC2, HSPA2, FYN, SELENOW, NAMPT, IGF1R, DSG3, MSX1, SERPINF1, ITM2A, SERPINB4, CEMIP, RETREG1, CCNB2, CARHSP1, FPR1,
GNLY, CTH, TGFBR3, ADGRG2, YPEL1, APOBEC3B, MGP, LITAF, MTUS1, NUSAP1, MKNK2, PLPP2, AUTS2, CD3E, CXCL8, NMRK1, MT1M, CDKN1B, CD55, SLC38A2, KRT23, LCN2, NKG7, DDIT3, PNRC1,
KRT5, TSC22D3, WDTC1, GLUL, HAUS4, DEPP1, GPRC5A, DKK1, SCN3A, TCN1, SORBS2, POLR1D, ARG1, UGP2, RIMS3, HOXC6, SELENOP, GZMK, ATF4, NDRG2, ME1, COBL, KCNMB1, CST7, BNIP3L,
S100P, TPD52L1, JCHAIN, SYNM, NDC80, SCRG1, KRT15, ISG20, MGST3, PLAAT4, TMEM50A, HERPUD1, TSPAN13, HSD17B11, AQP3, KLF2, LXN, GPSM3, PLAC8, CXCL12, CHI3L2, CDH19, PSAP, PTTG1, SERPINB5,
EMP2, NUPR1, SERPINA3, CCDC28A, FCER1G, DNAJB9, ASPM, KIF20A, ABCA8, STK38L, RARRES1, AKR1C3, S100A12, PADI2, SQSTM1, LCK, SYT1, DNTT, MXI1, CHRDL1, ANP32E, MCAM, APOD, BAMBI, JARID2,
PCLAF, GZMB, PSIP1, MT1X, HMOX1, CA12, GLRX, GALC, AKR1C1, LBH, CKS2, RGS2, CDC25B, TCF7L1, JUND, IKBKE, AVPI1, TTK, DNAJB4, TGIF1, GYPC, CALCOCO2, HSPA8, RGS10, NOP53,
SLC7A11, CCNG2, SOD2, SUN2, BRD8, MBNL2, LTF, OSR2, SELENBP1, GZMA, PELI2, VAMP1, CRYM, RNF130, SCPEP1, C2CD5, DDIT4, MT1F, STAT6, ID2, DNAJB1
